Organism: Homo sapiens
Source: Enrichr library LINCS L1000 Chem Pert
Set type: genes differentially expressed after treatment with a drug or compound
Resource: https://clue.io/

Up-regulated or higher (59):
- EIF4B (eukaryotic translation initiation factor 4B)
- CDH3 (cadherin 3)
- PHKA1 (phosphorylase kinase regulatory subunit alpha 1)
- FASTKD5 (FASTK mitochondrial RNA regulator 5)
- MTCL1 (microtubule crosslinking factor 1)
- ADCY1 (adenylate cyclase 1)
- POU4F2 (POU class 4 homeobox 2)
- EHD2 (EH domain containing 2)
- KCNMA1 (potassium calcium-activated channel subfamily M alpha 1)
- PTMA (prothymosin alpha)
- PSMB5 (proteasome 20S subunit beta 5)
- MLEC (malectin)
- ABI2 (abl interactor 2)
- C5 (complement C5)
- YIPF1 (Yip1 domain family member 1)
- NR3C1 (nuclear receptor subfamily 3 group C member 1)
- AAK1 (AP2 associated kinase 1)
- KERA (keratocan)
- WASHC3 (WASH complex subunit 3)
- KCNK15 (potassium two pore domain channel subfamily K member 15)
- FAM193B (family with sequence similarity 193 member B)
- PLXNB2 (plexin B2)
- EHMT1 (euchromatic histone lysine methyltransferase 1)
- KCNQ2 (potassium voltage-gated channel subfamily Q member 2)
- KNG1 (kininogen 1)
- DNTTIP2 (deoxynucleotidyltransferase terminal interacting protein 2)
- HUS1 (HUS1 checkpoint clamp component)
- HUNK (hormonally up-regulated Neu-associated kinase)
- SOX11 (SRY-box transcription factor 11)
- DNMT1 (DNA methyltransferase 1)
- MNAT1 (MNAT1 component of CDK activating kinase)
- MARS1 (methionyl-tRNA synthetase 1)
- SOS2 (SOS Ras/Rho guanine nucleotide exchange factor 2)
- PPP1R7 (protein phosphatase 1 regulatory subunit 7)
- ALMS1 (ALMS1 centrosome and basal body associated protein)
- PPID (peptidylprolyl isomerase D)
- KCND3 (potassium voltage-gated channel subfamily D member 3)
- MPZL1 (myelin protein zero like 1)
- ITCH (itchy E3 ubiquitin protein ligase)
- ZNF821 (zinc finger protein 821)
- TAX1BP1 (Tax1 binding protein 1)
- SFRP1 (secreted frizzled related protein 1)
- NPRL3 (NPR3 like, GATOR1 complex subunit)
- TBC1D1 (TBC1 domain family member 1)
- SEC63 (SEC63 protein translocation regulator)
- STX1A (syntaxin 1A)
- ITGA8 (integrin subunit alpha 8)
- PRDM2 (PR/SET domain 2)
- JMJD7 (jumonji domain containing 7)
- ZNF329 (zinc finger protein 329)
- CCDC144A (coiled-coil domain containing 144A)
- LEPR (leptin receptor)
- KIF22 (kinesin family member 22)
- CSNK1G1 (casein kinase 1 gamma 1)
- CCL5 (C-C motif chemokine ligand 5)
- NRIP3 (nuclear receptor interacting protein 3)
- AARS1 (alanyl-tRNA synthetase 1)
- KRT31 (keratin 31)
- RTN3 (reticulon 3)

Down-regulated or lower (29):
- ABCE1 (ATP binding cassette subfamily E member 1)
- ACVR2B (activin A receptor type 2B)
- ACVRL1 (activin A receptor like type 1)
- AP1M2 (adaptor related protein complex 1 subunit mu 2)
- APBA1 (amyloid beta precursor protein binding family A member 1)
- ATF7IP (activating transcription factor 7 interacting protein)
- BABAM2 (BRISC and BRCA1 A complex member 2)
- C6orf62 (chromosome 6 open reading frame 62)
- CACTIN (cactin, spliceosome C complex subunit)
- CALCB (calcitonin related polypeptide beta)
- CCDC92 (coiled-coil domain containing 92)
- CDH4 (cadherin 4)
- CDK10 (cyclin dependent kinase 10)
- DDX23 (DEAD-box helicase 23)
- DOCK6 (dedicator of cytokinesis 6)
- DYNLL1 (dynein light chain LC8-type 1)
- DYRK1B (dual specificity tyrosine phosphorylation regulated kinase 1B)
- EEA1 (early endosome antigen 1)
- FPGS (folylpolyglutamate synthase)
- FZD7 (frizzled class receptor 7)
- GAP43 (growth associated protein 43)
- GOLGA1 (golgin A1)
- GPATCH8 (G-patch domain containing 8)
- GULP1 (GULP PTB domain containing engulfment adaptor 1)
- HLA-DMA (major histocompatibility complex, class II, DM alpha)
- PCGF2 (polycomb group ring finger 2)
- RNH1 (ribonuclease/angiogenin inhibitor 1)
- SORBS3 (sorbin and SH3 domain containing 3)
- TLR4 (toll like receptor 4)

Gene list: CPC012 HA1E 6H-BRD-K54822214-10.0
